# carbimazole-5399

Organism: Homo sapiens
Source: Harmonizome dataset CMAP Signatures of Differentially Expressed Genes for Small Molecules
Set type: small molecule perturbation
Association: gene-small molecule associations by differential expression of gene following small molecule perturbation
Measurement: gene expression by microarray

Increased expression (100):
- ACADS (acyl-CoA dehydrogenase short chain)
- ACBD4 (acyl-CoA binding domain containing 4)
- ACP3 (acid phosphatase 3)
- ADCK2 (aarF domain containing kinase 2)
- ADM (adrenomedullin)
- ANKLE2 (ankyrin repeat and LEM domain containing 2)
- AOC2 (amine oxidase copper containing 2)
- ASAP1-IT1 (ASAP1 intronic transcript 1)
- BMP1 (bone morphogenetic protein 1)
- C1QTNF1 (C1q and TNF related 1)
- CLCN7 (Cl-/H+ antiporter 7)
- CLMN (calmin)
- CNN1 (calponin 1)
- COMT (catechol-O-methyltransferase)
- CTNS (cystinosin, lysosomal cystine transporter)
- CUZD1 (CUB and zona pellucida like domains 1)
- DCC (DCC netrin 1 receptor)
- DDX60 (DExD/H-box helicase 60)
- DESI2 (desumoylating isopeptidase 2)
- DIS3 (DIS3 exosome endoribonuclease and 3'-5' exoribonuclease)
- DMPK (DM1 protein kinase)
- DNAAF2 (dynein axonemal assembly factor 2)
- DNAJB9 (DnaJ heat shock protein family (Hsp40) member B9)
- DPP4 (dipeptidyl peptidase 4)
- DSCAM (DS cell adhesion molecule)
- EPOR (erythropoietin receptor)
- FABP3 (fatty acid binding protein 3)
- FAM186A (family with sequence similarity 186 member A)
- FBXO11 (F-box protein 11)
- FBXO2 (F-box protein 2)
- FBXO9 (F-box protein 9)
- FHL1 (four and a half LIM domains 1)
- FLOT1 (flotillin 1)
- FSTL3 (follistatin like 3)
- GJB3 (gap junction protein beta 3)
- GP2 (glycoprotein 2)
- H4C8 (H4 clustered histone 8)
- ICOSLG (inducible T cell costimulator ligand)
- IFT27 (intraflagellar transport 27)
- IL1RN (interleukin 1 receptor antagonist)
- IL22 (interleukin 22)
- ITPR1 (inositol 1,4,5-trisphosphate receptor type 1)
- KCNAB1 (potassium voltage-gated channel subfamily A regulatory beta subunit 1)
- LAMC2 (laminin subunit gamma 2)
- LIMCH1 (LIM and calponin homology domains 1)
- LIN7B (lin-7 cell polarity scaffold B)
- MAP4 (microtubule associated protein 4)
- MARK2 (microtubule affinity regulating kinase 2)
- MDM2 (MDM2 proto-oncogene)
- MEAK7 (MTOR associated protein MEAK7)
- MEF2D (myocyte enhancer factor 2D)
- MRTFA (myocardin related transcription factor A)
- NF1 (neurofibromin 1)
- NNAT (neuronatin)
- NOS1 (nitric oxide synthase 1)
- NOTCH4 (notch receptor 4)
- NRL (neural retina leucine zipper)
- NUP188 (nucleoporin 188)
- NUP54 (nucleoporin 54)
- OR1D2 (olfactory receptor family 1 subfamily D member 2)
- PAX9 (paired box 9)
- PCDH7 (protocadherin 7)
- PCSK6 (proprotein convertase subtilisin/kexin type 6)
- PDCL (phosducin like)
- PDE3B (phosphodiesterase 3B)
- PDGFB (platelet derived growth factor subunit B)
- PHEX (phosphate regulating endopeptidase X-linked)
- PHF3 (PHD finger protein 3)
- PLCD1 (phospholipase C delta 1)
- POM121L2 (POM121 transmembrane nucleoporin like 2)
- POU4F1 (POU class 4 homeobox 1)
- PPFIBP2 (PPFIB scaffold protein 2)
- PRKCI (protein kinase C iota)
- RHOQ (ras homolog family member Q)
- RHOT1 (ras homolog family member T1)
- RIOK3 (RIO kinase 3)
- RUNX1 (RUNX family transcription factor 1)
- S100A11 (S100 calcium binding protein A11)
- SENP7 (SUMO specific peptidase 7)
- SIK3 (SIK family kinase 3)
- SLC22A7 (solute carrier family 22 member 7)
- SLC24A3 (solute carrier family 24 member 3)
- SLC25A21 (solute carrier family 25 member 21)
- SOS2 (SOS Ras/Rho guanine nucleotide exchange factor 2)
- STAM2 (signal transducing adaptor molecule 2)
- TAP2 (transporter 2, ATP binding cassette subfamily B member)
- TAPBP (TAP binding protein)
- TCP10L3 (t-complex 10 like 3 (pseudogene))
- TDRD12 (tudor domain containing 12)
- TGFB2 (transforming growth factor beta 2)
- TICAM1 (TIR domain containing adaptor molecule 1)
- TMEM8B (transmembrane protein 8B)
- TMPRSS3 (transmembrane serine protease 3)
- VIPR1 (vasoactive intestinal peptide receptor 1)
- WIZ (WIZ zinc finger)
- ZEB1 (zinc finger E-box binding homeobox 1)
- ZNF236 (zinc finger protein 236)
- ZNF419 (zinc finger protein 419)
- ZNF606 (zinc finger protein 606)
- ZNF710 (zinc finger protein 710)

Decreased expression (100):
FAAH, ZNF16, DNAJC28, PRF1, SLC9A2, CPTP, TMEM212, PORCN, SLC44A1, FAM120C, FOXN2, POMT2, LRRC61, PCDHGB5, CLCN2, RNF126P1, STK16, ZNF350, SLC35C1, ZNF747, IGSF6, APLP1, ZNF768, HEY2, ALPK1,
QPCT, FCHO1, SLIT2, METTL16, NPFFR1, HOXC10, PCSK7, RNF122, MYL5, TGFBR3, ADGRG2, TGFB1I1, ZNF10, ELOA2, CHM, UBTD1, SNAPC2, POM121, CD79B, ADAP2, EFNA3, CTDP1, NME5, FAM204A, CNGB3,
BRINP2, DGAT1, NT5DC3, GAS2, CA11, H4C5, ZNF804A, SGTA, ITGA3, SERPINA5, INPP1, PRR4, SLC37A1, SLC8B1, RPAP1, HERC3, TTLL1, GCNT2, VGF, HOXC5, PCDHA6, SLC47A1, SOAT2, TNS2, YIF1B,
UBE2L6, BAGE, NPM3, ZNF574, DUSP13B, SBNO2, GJA9, ATP6V1G2, FGGY, PLEKHG6, NLRX1, NAA80, PTPRCAP, NDOR1, FKBP10, TRIM36, ATF3, UNC119, LRP2, MED9, MYOZ3, PTPRU, CA5BP1, APOLD1, CD8A
